Gene set: CPC008 VCAP 6H-mls-0454415.0001-10.0
Species: Homo sapiens
Database: Enrichr library LINCS L1000 Chem Pert
Set type: genes differentially expressed after treatment with a drug or compound
Resource: https://clue.io/

Up-regulated or higher (16):
- CIB2 (calcium and integrin binding family member 2)
- APOOL (apolipoprotein O like)
- SLC3A2 (solute carrier family 3 member 2)
- NQO2 (N-ribosyldihydronicotinamide:quinone dehydrogenase 2)
- SLC22A1 (solute carrier family 22 member 1)
- GDI2 (GDP dissociation inhibitor 2)
- CRYZ (crystallin zeta)
- TFDP1 (transcription factor Dp-1)
- PLXNA1 (plexin A1)
- RRAGA (Ras related GTP binding A)
- WDR26 (WD repeat domain 26)
- DDX27 (DEAD-box helicase 27)
- FAM163A (family with sequence similarity 163 member A)
- HMBS (hydroxymethylbilane synthase)
- ACTL8 (actin like 8)
- EPB41L2 (erythrocyte membrane protein band 4.1 like 2)

Down-regulated or lower (5):
P2RY2, ZNF148, ADAM17, KIF5B, NEU2
